Organism: Homo sapiens
Source: Enrichr library Proteomics Drug Atlas 2023
Set type: proteins whose abundance changes after treatment with a compound
Resource: https://www.nature.com/articles/s41587-022-01539-0

Up-regulated or higher (149):
BOK, RAB30, ADCK1, TRMT112, RGPD8, ATP5F1D, ATXN7L3B, RAD23B, MMADHC, SHC4, ZNF100, DEPDC1B, ATAD5, TMEM41B, TCF19, MT2A, LSM3, BOLA2, UBIAD1, DOHH, CCDC91, CDKN3, RPE, FBF1, PRELID3B,
GABRQ, SLC71A2, UBQLN1, LYST, RNF138, SRXN1, FURIN, RPL27A, HINT2, NFE2L1, GPBP1, ZNRF1, SPSB3, PRR3, HINT1, ENO1, RPS23, NAGS, LPIN3, RGN, DERL1, CAPZB, ARL6IP6, BMP4, POLR2J,
ZFAND6, NUCB1, CCDC9B, NEK2, ZNF791, IL6ST, RABIF, LGALSL, RNF145, GM2A, TFCP2L1, ZUP1, RPL34, HBA1, RPL32, ATF6, RHBDD2, RNASEH2C, GOLGA4, GATC, PPP1R15A, RPLP1, GABPB2, NFYB, ALKBH5,
TMSB10, RPL36, RPL24, RPA3, SYBU, CCNE1, NOS3, GPN3, ZCCHC10, LGALS1, POLR2L, ZNRD2, ZNF652, VMA21, MRPL34, GCSH, TEC, CALM2, HDAC5, CENPP, GINS3, NAV2, KLHDC10, SAXO6, DIXDC1,
SPC24, IVNS1ABP, NCAM1, ODC1, ZNF697, VAV1, OBSL1, SMN1, MRPL57, TMEM177, CAB39L, PEG10, DDT, CEP44, TRIM8, AZGP1, ALMS1, NUDT6, SUMO2, PAQR4, CLK2, S100A2, RAD23A, ZNF410, HIVEP1,
MYH6, ZNF184, SLC6A8, PEX7, TRIM46, BBS2, SZT2, MYNN, TP73, NIN, BAIAP2, PPP3R1, ISCA2, NOP16, RPL35, CADPS2, PPP1R14B, SDHC, ONECUT3, SGCE, TMEM106C, SOCS6, MYL6, RPS26

Down-regulated or lower (142):
ACTB, ACTN4, ADPRHL1, AKR1C3, ALDOB, ANKRD10, ANKRD18B, ANKRD46, APLF, ARHGEF19, ARHGEF39, ATXN7L1, B2M, BCL2L13, BID, BRD7, C1QTNF3, CCDC32, CCDC90B, CCNDBP1, CD58, CDA, CDC37L1, CFAP57, CHSY3,
CLPP, CMC2, CMC4, COMMD3, COQ9, COX19, CYP4V2, DCTPP1, DENND6A, DEPTOR, DNASE1L1, DOCK4, DOP1A, DUSP14, EI24, FAM171A1, FAM171A2, FBXL15, FBXL2, FGGY, FKBP1A, FRMPD1, FTL, FZD2, GDF15,
GFER, GPATCH4, HSP90AB1, IFT70B, IGFBP5, IKBKG, INHBA, ITM2B, KDELR1, KDELR2, KIAA1958, KLHL5, KMT2B, KNOP1, LLPH, LNX2, LRRC58, MBP, MED12L, MED31, MFF, MGST3, MIS12, MMP14, MPV17L2,
MPZL2, MRPS24, MTCH2, NAA38, NAIF1, NAP1L1, NAXE, NBPF20, NF1, NHSL1, NIPA1, NOP10, NR4A2, P2RX4, PBLD, PDCD5, PGK2, PHF1, PLEK, PLK2, PPCDC, PPP1R2B, PPP1R3D, PPP2R3A, PPP2R5C,
PRG4, PSIP1, PSMC1, PTPRU, PTTG1IP, RARG, RNASE4, RNF126, RNF130, RNF17, RNF185, ROGDI, RPL29, RPL37, S100A6, SH3BP2, SLC45A4, SLC6A17, SLC6A8, SNRPD1, SP4, STMN3, TCTN2, TIMM10B, TMEM160,
TMEM208, TNFRSF10B, TOMM5, TRIM29, TRMT2B, TTC19, TTC3, TTLL4, UBE2N, UBE2NL, WIPI1, ZBTB46, ZFP62, ZNF236, ZNF33A, ZNF362, ZRSR2

Gene list: MK-6892
